# Bosentan (hydrate)_BT-474

Organism: Homo sapiens
Source: Harmonizome dataset Tahoe Therapeutics Tahoe 100M Perturbation Atlas
Set type: drug perturbation
Association: gene-drug perturbation associations by differential expression of gene following drug perturbation
Measurement: gene expression by RNA-seq

Bosentan (hydrate) perturbation in BT-474 cell line (Tahoe Therapeutics)

Increased expression (100):
HSP90AB1, IGFBP5, HSPA5, HNRNPA2B1, NPM1, HSPA8, TOP6BL, KMT2C, ESYT2, CTNNA1, GRB10, GBE1, TENM2, SHANK2, CEMIP, KIF16B, HSPD1, PRELID2, HSP90B1, DHX15, MATR3, PBX1, SAMD12, ELOVL5, DSPP,
TPM3, SLC22A23, PDCD4, MDM2, LRBA, PLSCR2, FAM168A, USP3, DGKD, FHIT, LRP1B, VEGFA, SCFD1, PDIA3, ZNF292, HIF1A, PPP1R15A, GOLGA4, YWHAQ, IMMP2L, TOP2B, ATAD2, PTPRN2, CD24, GPC6,
KDM6A, KAZN, CEP250, AFF3, POLD3, ST8SIA6, FXR1, TOM1L1, PGR, CENPF, HSPA9, EIF4G1, UBR5, CCNY, KDM3A, HELZ, NCAM2, SOD2, MSMO1, DIP2C, GIGYF2, AUH, EXOC4, ARIH1, NAP1L1,
UBA6, RPS6KA5, SEC24A, SMG1, WEE1, ATP13A3, INTS6, BNIP3L, WWOX, PRLR, CTNND2, ACTR3, IGF1R, CKAP5, TMEM178B, DHRSX, BBX, HMGB2, UNC13B, RAD51B, INSIG2, TMEM123, NCKAP1, CHD1, ANKIB1

Decreased expression (100):
- RPL19 (ribosomal protein L19)
- GAPDH (glyceraldehyde-3-phosphate dehydrogenase)
- RPL23 (ribosomal protein L23)
- MT2A (metallothionein 2A)
- ACACA (acetyl-CoA carboxylase alpha)
- YWHAB (tyrosine 3-monooxygenase/tryptophan 5-monooxygenase activation protein beta)
- TMSB10 (thymosin beta 10)
- ZMYND8 (zinc finger MYND-type containing 8)
- CATSPERB (catsper channel auxiliary subunit beta)
- CDK12 (cyclin dependent kinase 12)
- FTH1 (ferritin heavy chain 1)
- ASPH (aspartate beta-hydroxylase)
- SRCIN1 (SRC kinase signaling inhibitor 1)
- S100A9 (S100 calcium binding protein A9)
- ACTG1 (actin gamma 1)
- SERPINA3 (serpin family A member 3)
- S100A8 (S100 calcium binding protein A8)
- SCD (stearoyl-CoA desaturase)
- RPL35A (ribosomal protein L35a)
- CCND1 (cyclin D1)
- ABCC3 (ATP binding cassette subfamily C member 3)
- LASP1 (LIM and SH3 protein 1)
- OSMR (oncostatin M receptor)
- CALM1 (calmodulin 1)
- PABPC1 (poly(A) binding protein cytoplasmic 1)
- ITGA3 (integrin subunit alpha 3)
- NCOA6 (nuclear receptor coactivator 6)
- ITGA2 (integrin subunit alpha 2)
- PIK3R3 (phosphoinositide-3-kinase regulatory subunit 3)
- SLC38A1 (solute carrier family 38 member 1)
- RAB22A (RAB22A, member RAS oncogene family)
- RPS6KA3 (ribosomal protein S6 kinase A3)
- THSD4 (thrombospondin type 1 domain containing 4)
- FTL (ferritin light chain)
- EXT1 (exostosin glycosyltransferase 1)
- S100A14 (S100 calcium binding protein A14)
- TPT1 (tumor protein, translationally-controlled 1)
- VMP1 (vacuole membrane protein 1)
- GRB7 (growth factor receptor bound protein 7)
- NEDD4L (NEDD4 like E3 ubiquitin protein ligase)
- NTN4 (netrin 4)
- RIMS2 (regulating synaptic membrane exocytosis 2)
- MYL12B (myosin light chain 12B)
- DYNLRB1 (dynein light chain roadblock-type 1)
- EGR1 (early growth response 1)
- ZNFX1 (zinc finger NFX1-type containing 1)
- RAB7A (RAB7A, member RAS oncogene family)
- MYL12A (myosin light chain 12A)
- CCNI (cyclin I)
- EIF1 (eukaryotic translation initiation factor 1)
- CDH15 (cadherin 15)
- LOC112694756 (uncharaterized LOC112694756)
- ST3GAL1 (ST3 beta-galactoside alpha-2,3-sialyltransferase 1)
- CLTC (clathrin heavy chain)
- RPL8 (ribosomal protein L8)
- RPL32 (ribosomal protein L32)
- SLC7A2 (solute carrier family 7 member 2)
- GLCCI1 (glucocorticoid induced 1)
- MUC6 (mucin 6, oligomeric mucus/gel-forming (gene/pseudogene))
- RPS19 (ribosomal protein S19)
- KRT7 (keratin 7)
- MLLT6 (MLLT6, PHD finger containing)
- RNF19A (ring finger protein 19A, RBR E3 ubiquitin protein ligase)
- PGK1 (phosphoglycerate kinase 1)
- S100A6 (S100 calcium binding protein A6)
- PRRC2C (proline rich coiled-coil 2C)
- ARID5B (AT-rich interaction domain 5B)
- ANXA2 (annexin A2)
- EGFR (epidermal growth factor receptor)
- RPS29 (ribosomal protein S29)
- PRRC2B (proline rich coiled-coil 2B)
- TRPS1 (transcriptional repressor GATA binding 1)
- LMNA (lamin A/C)
- S100A11 (S100 calcium binding protein A11)
- RPL12 (ribosomal protein L12)
- ZNF217 (zinc finger protein 217)
- PHLDB2 (pleckstrin homology like domain family B member 2)
- CD55 (CD55 molecule (Cromer blood group))
- SEMA3C (semaphorin 3C)
- RARRES1 (retinoic acid receptor responder 1)
- STAU1 (staufen double-stranded RNA binding protein 1)
- NDRG1 (N-myc downstream regulated 1)
- FNDC3A (fibronectin type III domain containing 3A)
- HLA-C (major histocompatibility complex, class I, C)
- ERBB2 (erb-b2 receptor tyrosine kinase 2)
- UBE2H (ubiquitin conjugating enzyme E2 H)
- DUSP4 (dual specificity phosphatase 4)
- MDK (midkine)
- SEPTIN9 (septin 9)
- TXNRD1 (thioredoxin reductase 1)
- RPS3 (ribosomal protein S3)
- PSMB3 (proteasome 20S subunit beta 3)
- ACTN4 (actinin alpha 4)
- GNAS (GNAS complex locus)
- RPL9 (ribosomal protein L9)
- ACSS2 (acyl-CoA synthetase short chain family member 2)
- FBXL20 (F-box and leucine rich repeat protein 20)
- MIEN1 (migration and invasion enhancer 1)
- SMYD3 (SET and MYND domain containing 3)
- EPAS1 (endothelial PAS domain protein 1)
